# Cortex RNA M10 Module (Purple) PMID26900923

Organism: Homo sapiens
Source: Enrichr library HDSigDB Human 2021
Set type: gene signatures collected for Huntington's disease research
Resource: https://www.hdinhd.org/

Genes (158):
TECR LGALS1 TUBG1 PEDS1-UBE2V1 GSK3A NT5M SHF GET3 EEF1A2 TIMM50 OS9 MRPS7 ATG101 MRPL28 STX1A NAXD CUTA KLHDC3 RPS19BP1 DDT MTCH1 PDAP1 BCL7B RTL8C PPP5C
CEND1 RNASEK MED27 UBAC2 POLR2F CACFD1 ALDOA TALDO1 MYG1 CAMK1 SMIM29 NUDT16L1 MTX1 DDTL SLC45A1 SHISA5 NUBP2 TKT MAP2K5 TMEM222 RTF2 HDAC11 POLR2H EIF2B2 TMEM59L
PEDS1 CDIPT UBL7 RPUSD1 ALAD EMC4 MAP1LC3B2 DIPK1B CIAO2B GNL1 POLR2J3 ABHD12 NDUFA11 EIPR1 PSAP B4GAT1 MAP1LC3B RTL8A DCTN3 RAB5C CYTH2 PDK2 PEF1 PRDX5 CORO1A
EIF4H PRCC TOR1A POLR2J AK1 ST3GAL5 MRPS11 KCTD13 LAMTOR2 MRPL36 PKM CDC37 COMT HYAL2 ANKRD34A AURKAIP1 TM2D2 CDC34 TXN2 ZSWIM1 POLR2J2 BDH1 RETREG2 SMPD1 COPS7A
URM1 MAEA CYGB GRP FKBP2 SAMD1 ALAS1 DRG2 KRTCAP2 ERI3 JPT1 ATP5MC1 NXPH3 TUBB3 NEU1 DAD1 MAPRE3 EIF3K OLFM2 ETHE1 PI4K2A OTUB1 DNPEP CTDNEP1 COMMD9
NCAPH2 APBB1 CD81 RTL8B NDUFS8 POLR2E RNF26 STK25 WDR74 CYSTM1 LETM1 POLR2C SF3B4 ATP6V0B CLEC2L RND1 ARFIP2 SLC25A18 PELO DTNBP1 WARS1 RAB3A SULT4A1 SF3B2 TMUB2
DOK5 WBP2 ARPC4 MED11 SRM STX6 TUBB4A RAB11B

Study: PMID:26900923
